# HRAS

Organism: Homo sapiens
Source: Harmonizome dataset LINCS L1000 CMAP CRISPR Knockout Consensus Signatures
Set type: gene perturbation
Association: gene-gene associations by differential expression of gene A following perturbation of gene B
Measurement: gene expression by L1000 assay

Harvey rat sarcoma viral oncogene homolog. This gene belongs to the Ras oncogene family, whose members are related to the transforming genes of mammalian sarcoma retroviruses. The products encoded by these genes function in signal transduction pathways. These proteins can bind GTP and GDP, and they have intrinsic GTPase activity. This protein undergoes a continuous cycle of de- and re-palmitoylation, which regulates its rapid exchange between the plasma membrane and the Golgi apparatus. Mutations in this gene cause Costello syndrome, a disease characterized by increased growth at the prenatal stage, growth deficiency at the postnatal stage, predisposition to tumor formation, mental retardation, skin and musculoskeletal abnormalities, distinctive facial appearance and cardiovascular abnormalities. Defects in this gene are implicated in a variety of cancers, including bladder cancer, follicular thyroid cancer, and oral squamous cell carcinoma. Multiple transcript variants, which encode different isoforms, have been identified for this gene. [provided by RefSeq, Jul 2008] (NCBI Entrez Gene Database, 3265)

Increased expression (249):
RELB, LGR5, BEX1, COCH, TFF3, AOC1, OLFM4, AGR2, TFF1, TUBB2B, BCL3, BMP7, GPX2, LGALS13, S100P, SPINT2, S100A10, STC2, MATN2, PLEKHB1, OLFML2A, LIPG, SLC7A5, APOLD1, XPO7,
BMP2, PLCB1, TLCD3A, ADI1, TSPAN8, HSPB8, CALCA, HGF, PGF, ARG2, CHMP4A, COL9A3, SEMA5A, IFI6, TSPYL5, TGFBR3, COL6A2, FHL1, NEFH, NEBL, H2BC12, ROBO1, HSPA2, TCN1, GSPT2,
ODC1, PHLDA1, TNFRSF10B, SLC4A4, PDE4D, MPPED2, UCP2, PLAT, SLC7A1, STC1, TBX3, YTHDF1, LTBP2, ADIRF, FABP7, MICAL1, GALC, SOX9, GNAS, SRC, UCHL1, SUPV3L1, CFD, PTGER4, IFI27,
LYZ, RTN2, P3H2, FCGBP, RNASET2, SYNM, CRISPLD2, TAGLN2, STK26, PTPRE, SLC19A2, MX2, IRF9, FBN2, ABCA1, S100A11, ADGRL2, MAGEA4, RET, RHOBTB1, CXCL8, CHD7, LOXL2, ST6GALNAC2, CEBPB,
PRR7, FABP4, SULT1C2, DENND5A, CCN3, CDH1, MME, NTRK2, CTSE, CAPN6, ALCAM, ANXA3, TCF7, VCL, PFKFB3, ATP1A2, JAG1, R3HDM4, LRP4, SMAD7, XIC, GSTM3, GPX7, CHFR, ASCL1,
NELL2, LGALS3BP, MAGEA3, FOSL2, CRABP1, RASSF2, HBEGF, TLR4, SOX13, PLD3, COL14A1, THBD, KLF2, SELE, CCL20, PLBD1, NMB, TNS3, PENK, DKK1, SYNE3, DYNLL1, PITX3, RGS5, ID4,
LGMN, RNF19B, PLIN2, DACH1, FLT3, GOLGA8H, ELAPOR1, PKIA, QKI, PPM1H, CXCL5, CDKN1A, VWF, TAC1, HCLS1, CX3CR1, KIF1A, LMNB1, PLLP, PCP4, SLC2A1, ABHD17A, NID1, COXFA4L2, PGC,
SALL1, WDR1, PTPRK, SELENOW, CALB1, P2RY14, PPBP, OFD1, PLP1, KRT19, TMEM164, SMAD6, SCD, ADAMTS1, TARP, TIMP4, PPDPF, FBP1, DKK4, HMGCS1, ANOS1, PARM1, NFKB1, BCL2A1, PMP2,
CHST2, GPM6B, ICAM2, CDC42SE1, SPRY2, TBX2, CD9, FSTL1, SLC47A1, VCAM1, RBM34, SAMD4A, ZNF512B, GPC4, CCNB1, SCUBE2, FLNA, CSF3R, WIF1, COL21A1, QSOX1, PRAME, ATP8A1, NR1H2, ABCC1,
ADGRG2, FADS1, TGFA, ZEB2, FOXA2, PCDH17, KIF2A, MGP, KBTBD11, GCH1, SDCBP, LYST, RUNX3, GPRC5A, NES, CCL4, NECTIN2, TPBG, ARMCX1, PITPNC1, ZFP36, LAMC1, DDIT3, TRIM58

Decreased expression (249):
SIRT3 SPON1 SLPI MAP7 MUC16 GAS1 RB1 VTCN1 C3 PCNA MEIS1 FST THBS2 CALD1 COL10A1 NNMT ST6GALNAC5 RPS4Y1 HOPX IFITM2 CEL NFKBIE PRG2 SCGB2A1 BMERB1
CREB3L2 LRRC15 TACSTD2 CP SERPINE2 VAMP5 CLDN10 ESR1 SLC26A2 GLUL CXCL10 FBXO3 SEPTIN10 LGR4 H2AC25 PLK1 DSE BLNK BID TMT1A LOX RCBTB2 BBOX1 PPL CRIP2
ADAM28 EIF4A3 EMX2 CLTA FOLR1 RARRES2 CILP HOXC6 ST6GAL1 CGA CD200 LEPROT SLC34A2 MRPS18B DHDDS SFRP4 TIA1 SLC1A3 NDUFB6 CXCL9 AMDHD2 CARHSP1 SPIN1 PERP CLEC2B
POLR2L TSC22D1 KDM5D SKAP2 SLC43A3 ECI2 CDK14 NHERF1 PAPSS1 DPYSL3 CTR9 COQ8A DUSP2 HPX RGCC TMEM165 MREG PCK1 WT1 IFITM3 EIF5A GARS1 SMIM8 PDGFRA SLC27A5
ZFPM2 SCGB1D2 CAMKK2 MYH10 SELENOP GRAMD2B GRAMD1C CTDSPL OSGEPL1 NPR3 TDO2 FBXO21 MEF2C FCER1A COMP DEAF1 CRISP3 BTG1 NUDT2 MRTFB CIAO3 DOCK4 DHRS1 GNPTAB SUN1
MCOLN1 CHMP5 FNDC3A SLC38A1 CPS1 CLC TNFSF10 EFNA1 PAX6 MRPS16 MDFIC UPK1B GRHPR PDZK1IP1 CAMK2N1 TTR AEBP1 CAPZA2 NFATC3 CYP1B1 UGT2B15 ALB EAF2 FKBP5 CCDC6
ZNF264 MSLN CCND2 SERPINA5 CDS1 CKS2 FGFR2 ITIH2 DCTN3 KLK5 FAM3C BAG1 HTRA2 FANCG POLR2D DAPK1 GPX1 ZBTB38 CITED2 RAB40B FLRT2 OSBPL3 UGT2B17 HP RAP2A
PDP1 POU2AF1 MPZL2 LY96 DENND2B DDHD2 GNAO1 TMEM14A CST6 BCAR3 ACTA2 ZC3H13 SMARCA1 CLDN1 COL2A1 IKBKE CBR4 CLU KRT5 LPAR6 SPTSSA TRAM1 ATP6V1A WIPI1 RPS5
CDK5R1 CLDN3 TSPAN5 SLC38A2 ITGBL1 ZNF277 CBX3 ARHGDIB ESD ITGB3BP HMGN4 CXCL13 HTATIP2 HELLS RASGRP1 MRPS31 IFITM1 GRB7 PDLIM3 CHN1 ACOT13 PLEKHF2 MAP3K5 IPO7 SUMO4
FCGR2B SRGAP3 SRD5A1 HLA-DQA1 HPF1 OLR1 ARL5A WASHC4 EIF3M DAXX H2AC8 PTPN13 SAA4 GAMT CUTA ITM2A MZB1 SMARCD3 HCP5 RNF5 ASPH KLF3-AS1 PLIN3 PHTF2

Link: https://ncbi.nlm.nih.gov/gene/3265
